Gene set: CPC006 RMGI 6H-BRD-K68548958-20.0
Species: Homo sapiens
Database: Enrichr library LINCS L1000 Chem Pert
Set type: genes differentially expressed after treatment with a drug or compound
Resource: https://clue.io/

Up-regulated or higher (143):
AAK1 ACACA AGFG2 AGK AGRN AIMP1 AKAP13 AKAP8L AKR1C1 AMZ2 ANKRD36BP2 ANXA11 ANXA2P1 ANXA2P2 APOBEC3A APOE APOOL ARHGAP35 ARID1A ARIH1 ARL4C ASMTL ATG4B ATP2C1 ATP5MJ
ATP9B AURKA AVEN BAP1 BSPRY C11orf71 C5 C6orf62 CACNA1I CASKIN2 CCDC25 CCDC59 CCDC92 CCL25 CCND1 CCND3 CD164 CD44 CDK18 CEACAM7 CENPC CENPI CENPN CFAP68 CGREF1
CLDN18 CLEC16A CNGB3 CNOT3 CNOT8 COL11A2 COPS7A COPS8 COQ8A CORO1A CRB1 CST8 CSTF1 CYP51A1 DAP DCUN1D4 DENR DERA DHRS12 DICER1 DKK3 DMWD DNAJC15 DNTTIP2 DVL1
EDA EDEM3 EHMT1 EIF4B EML3 EN1 ERAP1 ERG FAM120A FAM131B FAM184A FGFR1 FNBP1 FUBP1 GAPDH GLRX3 GOLGB1 H2AC11 HADHA HFE HNF4G HNRNPDL HSP90B1 HSPH1 IFI44L
IGHM IL17RC ITCH ITGB4 KIF2C KIF5C KIR3DL1 KLHL20 LINC00472 LOXL1 MAP3K7CL MELK MNAT1 NALF2 NFIB NREP PCK2 PCM1 PGRMC1 PHGDH PLCB3 PLXND1 POLR1HASP PPWD1 PRB1
PRCP PTK2B PWP1 PYCR1 RETREG2 RFC2 RITA1 RMC1 STX1A TAF1D TMEM258 UBE3B XPO7 ZNF586 ZNF839 ZNF84 ZNRF4 ZP2

Down-regulated or lower (39):
INHBE TANC2 ADSL LGR4 IARS2 AP3S2 DNAH6 DR1 MFSD1 CTRB2 PPP2R5D ASPN ZNF821 ALOX5AP IL16 TBPL1 PTBP2 NRTN LHX2 AQP1 PLEK DHX29 ASB8 FKBP4 IL21R
HEATR1 TM4SF1 ERLIN1 IGHM PPP6R1 BMP15 ATP6V0A4 OR2W1 HEBP1 LOC440434 CXCR5 TALDO1 ATXN10 DBH
